Organism: Homo sapiens
Source: Enrichr library SysMyo Muscle Gene Sets
Set type: genes differentially expressed in disease samples or models against controls
Resource: http://sys-myo.rhcloud.com/

Down-regulated or lower (84):
- AC110615.1
- AKAP12 (A-kinase anchoring protein 12)
- ANXA2 (annexin A2)
- APOL2 (apolipoprotein L2)
- ATP5MGP2 (ATP synthase membrane subunit g pseudogene 2)
- BAIAP2L2 (BAR/IMD domain containing adaptor protein 2 like 2)
- BBC3 (BCL2 binding component 3)
- BMS1 (BMS1 ribosome biogenesis factor)
- BRD10 (bromodomain containing 10)
- BRWD1 (bromodomain and WD repeat domain containing 1)
- C6orf47 (chromosome 6 open reading frame 47)
- CELA1 (chymotrypsin like elastase 1)
- CERT1 (ceramide transporter 1)
- CRYGEP (crystallin gamma E, pseudogene)
- CTBP2 (C-terminal binding protein 2)
- ECHDC2 (enoyl-CoA hydratase domain containing 2)
- FEV (FEV transcription factor, ETS family member)
- FOXO4 (forkhead box O4)
- FUNDC2 (FUN14 domain containing 2)
- GNPDA2 (glucosamine-6-phosphate deaminase 2)
- GOLGA4 (golgin A4)
- H4C3 (H4 clustered histone 3)
- HIVEP2 (HIVEP zinc finger 2)
- HNRNPCL1 (heterogeneous nuclear ribonucleoprotein C like 1)
- IFI27L2 (interferon alpha inducible protein 27 like 2)
- IFI44L (interferon induced protein 44 like)
- ING2 (inhibitor of growth family member 2)
- INTS2 (integrator complex subunit 2)
- IQCC (IQ motif containing C)
- JSRP1 (junctional sarcoplasmic reticulum protein 1)
- KIF3A (kinesin family member 3A)
- LAMTOR5 (late endosomal/lysosomal adaptor, MAPK and MTOR activator 5)
- LARP1 (La ribonucleoprotein 1, translational regulator)
- LEO1 (LEO1 component of Paf1/RNA polymerase II complex)
- LINC00886 (long independently transcribed non-coding RNA 886)
- LINC01023 (long independently transcribed non-coding RNA 1023)
- LPP-AS2 (LPP antisense RNA 2)
- LSG1 (large 60S subunit nuclear export GTPase 1)
- MACIR (macrophage immunometabolism regulator)
- MDH1 (malate dehydrogenase 1)
- NAP1L1P3 (nucleosome assembly protein 1 like 1 pseudogene 3)
- NSUN2 (NOP2/Sun RNA methyltransferase 2)
- ODR4 (odr-4 GPCR localization factor homolog)
- PDGFRB (platelet derived growth factor receptor beta)
- PDZD11 (PDZ domain containing 11)
- PNISR (PNN interacting serine and arginine rich protein)
- POLR2D (RNA polymerase II subunit D)
- PPM1A (protein phosphatase, Mg2+/Mn2+ dependent 1A)
- PSMA4 (proteasome 20S subunit alpha 4)
- PTOV1-AS2 (PTOV1 antisense RNA 2)
- RIMKLB (ribosomal modification protein rimK like family member B)
- RNF135 (ring finger protein 135)
- RNPC3 (RNA binding region (RNP1, RRM) containing 3)
- RP1-163M9.7
- RP11-148B6.1
- RP11-150O12.3
- RP11-258C19.7
- RP11-30K9.6
- RP11-45A17.2
- RP11-536G4.2
- RP11-798K23.5
- RPS17 (ribosomal protein S17)
- SCAF1 (SR-related CTD associated factor 1)
- SLC49A3 (solute carrier family 49 member 3)
- SMURF2 (SMAD specific E3 ubiquitin protein ligase 2)
- SRSF7 (serine and arginine rich splicing factor 7)
- SYNJ2 (synaptojanin 2)
- TERF1 (telomeric repeat binding factor 1)
- THOC2 (THO complex subunit 2)
- TLCD3B (TLC domain containing 3B)
- TMCC3 (transmembrane and coiled-coil domain family 3)
- TNRC6B (trinucleotide repeat containing adaptor 6B)
- TOR4A (torsin family 4 member A)
- TTC32 (tetratricopeptide repeat domain 32)
- TUFT1 (tuftelin 1)
- TWIST1 (twist family bHLH transcription factor 1)
- UBE3A (ubiquitin protein ligase E3A)
- UBXN2A (UBX domain protein 2A)
- WDR43 (WD repeat domain 43)
- WWC2 (WW and C2 domain containing 2)
- XPA (XPA, DNA damage recognition and repair factor)
- ZBTB21 (zinc finger and BTB domain containing 21)
- ZDHHC11 (zDHHC palmitoyltransferase 11)
- ZNF703 (zinc finger protein 703)

Gene list: MGS484 Human male dilated cardiomyopathy right ventricle v left ventricle GSE29819
Study: GSE29819
